Organism: Homo sapiens
Source: CM4AI KOLF21J CRISPRi Gene Perturbation Atlas, Harmonizome

Up-regulated genes (238):
GATA4, C9orf50, LGI1, KRTAP5-11, BTNL2, FGD6, ESAM, GAD1, NTSR2, LARP1B, SPDYC, VWA5B2, ACTG1, TTC4, SMCO3, ASPSCR1, GCGR, RANBP3L, SPINK7, SLC30A7, SPDEF, EIF4E2, CPD, FBXO11, DCAF4L1,
ACOT4, EMX2, SAMD9, LMAN1L, MGP, GABRA6, SPEF1, SLFN12L, TMEM270, OR10G3, LRRC71, NOC3L, VNN2, VWA3B, POLR2E, LY6G6D, OSM, RNPC3, ZNF704, VPS72, KCNJ1, SNRNP35, TAS2R1, CYP2C9, LRRC24,
AUTS2, SGCB, MEP1A, OCM2, CDKN2C, CD276, GARIN5B, KLC2, RSPH10B, BTBD16, ECM1, DLG3, IL1R2, HLA-DQA1, NOAZFP, KCNC2, DCTPP1, NPIPB8, SULT1A4, RERG, PSG3, IRF5, CCL22, LYL1, PM20D1,
PALMD, TARS2, OIT3, FOXQ1, KCNJ5, TLR8, EXOC1L, GJB3, TMEM121, HBM, PKD1L3, TMEM212, GPBAR1, NYX, TRAPPC12, BNC1, C7, SVOP, CAP2, MEIG1, GPR52, BCAR3, ANXA10, ARRDC1, RASSF6,
SPINT4, OR56A1, TAS2R3, MMP16, UBE2G1, WRNIP1, FHL2, USP26, FOXD1, MRPL12, C5AR2, TMEM40, RNF138, PCDHA11, CCDC83, STEAP4, CELF6, MYF6, SLC12A2, MICALL2, ITGAL, TSLP, OR2A12, GK3, BTNL8,
EOMES, OR6F1, NUTM2D, WFDC11, HOPX, VRTN, ABCG5, ANXA2R, LIMS4, ALOX15B, LY6H, PSMA8, SELENOF, LIX1, FAP, KL, BHMT2, MYL10, SPEM1, NCR3, NTRK2, POTEJ, MGAM2, TEX55, PPP1R14D,
OR52E4, SPINT3, SPIC, TSPAN32, LINGO2, TAS2R50, ADGRL4, EIF3H, BAZ2B, PHOSPHO2-KLHL23, ADRB1, LHX5, SCGB1A1, TMEM217, NPPA, RBMXL2, WDR75, ATP2B3, SPMIP9, LTK, CES4A, SPINK6, LOXHD1, COL19A1, ASAH2,
TIMD4, PCDHB10, HMX3, CLDN24, ASH2L, CNR2, BLTP2, RNASE11, OR7D2, CEBPE, FNDC9, CHGB, NPIPA8, AWAT1, IL22RA1, EGR4, TGM7, GBF1, FGL1, ZFP1, SIX3, SPATA31G1, C13orf46, TMEM80, SIRPG,
PLEK2, TGM4, PCDHB6, PRG4, TCN1, EPGN, C3AR1, CEP131, NDP, MUC13, LY6S, ZNF80, CTRC, PRH2, SOWAHB, WNT16, GCSH, ELSPBP1, CDH7, ERVW-1, DEFB109B, TDRD1, ARL17A, VTA1, WFDC1,
APOBEC1, MNX1, BMP5, VHLL, IFTAP, PHTF1, MGAT4D, TMEM18, GPR12, H2BK1, S100G, SYT14, SRP19

Silenced gene: SPRED3
